Organism: Homo sapiens
Source: Enrichr library LINCS L1000 Chem Pert
Set type: genes differentially expressed after treatment with a drug or compound
Resource: https://clue.io/

Up-regulated or higher (87):
- PRCP (prolylcarboxypeptidase)
- PRR14 (proline rich 14)
- GNG13 (G protein subunit gamma 13)
- TM6SF1 (transmembrane 6 superfamily member 1)
- IFNGR1 (interferon gamma receptor 1)
- AGER (advanced glycosylation end-product specific receptor)
- ENSA (endosulfine alpha)
- CCDC59 (coiled-coil domain containing 59)
- CYP51A1 (cytochrome P450 family 51 subfamily A member 1)
- ACTB (actin beta)
- DMWD (DM1 locus, WD repeat containing)
- SLC5A6 (solute carrier family 5 member 6)
- ATP6V0E1 (ATPase H+ transporting V0 subunit e1)
- COL4A3 (collagen type IV alpha 3 chain)
- CLCN4 (Cl-/H+ antiporter 4)
- CHD5 (chromodomain helicase DNA binding protein 5)
- SND1-IT1 (SND1 intronic transcript 1)
- EIF3A (eukaryotic translation initiation factor 3 subunit A)
- KIR3DL1 (killer cell immunoglobulin like receptor, three Ig domains and long cytoplasmic tail 1)
- TCF12 (transcription factor 12)
- CLDN15 (claudin 15)
- TOP2A (DNA topoisomerase II alpha)
- ITPR1 (inositol 1,4,5-trisphosphate receptor type 1)
- DGCR6L (DiGeorge syndrome critical region gene 6 like)
- AKR1C3 (aldo-keto reductase family 1 member C3)
- ARHGEF16 (Rho guanine nucleotide exchange factor 16)
- CD58 (CD58 molecule)
- ZNF813 (zinc finger protein 813)
- ACSL5 (acyl-CoA synthetase long chain family member 5)
- ANGEL2 (angel homolog 2)
- GNAT1 (G protein subunit alpha transducin 1)
- HSPA1L (heat shock protein family A (Hsp70) member 1 like)
- CTBP2 (C-terminal binding protein 2)
- CGA (glycoprotein hormones, alpha polypeptide)
- PPIA (peptidylprolyl isomerase A)
- IL22RA1 (interleukin 22 receptor subunit alpha 1)
- ACSL1 (acyl-CoA synthetase long chain family member 1)
- C1orf35 (chromosome 1 open reading frame 35)
- CACNA1G (calcium voltage-gated channel subunit alpha1 G)
- CLU (clusterin)
- DTX2 (deltex E3 ubiquitin ligase 2)
- NPHP4 (nephrocystin 4)
- C11orf71 (chromosome 11 open reading frame 71)
- IFNW1 (interferon omega 1)
- B9D2 (B9 domain containing 2)
- ALDH1L1 (aldehyde dehydrogenase 1 family member L1)
- TM4SF1 (transmembrane 4 L six family member 1)
- MPC2 (mitochondrial pyruvate carrier 2)
- ADARB1 (adenosine deaminase RNA specific B1)
- JUN (Jun proto-oncogene, AP-1 transcription factor subunit)
- ACKR4 (atypical chemokine receptor 4)
- EIF3B (eukaryotic translation initiation factor 3 subunit B)
- AMPD2 (adenosine monophosphate deaminase 2)
- CYP2A7P1 (cytochrome P450 family 2 subfamily A member 7 pseudogene 1)
- DCAF11 (DDB1 and CUL4 associated factor 11)
- ZXDB (zinc finger X-linked duplicated B)
- ATXN2L (ataxin 2 like)
- DNAJC6 (DnaJ heat shock protein family (Hsp40) member C6)
- NOP14-AS1 (NOP14 antisense RNA 1)
- EIF3M (eukaryotic translation initiation factor 3 subunit M)
- DNM1L (dynamin 1L)
- MAPKBP1 (mitogen-activated protein kinase binding protein 1)
- ZWINT (ZW10 interacting kinetochore protein)
- IL21R (interleukin 21 receptor)
- HOOK2 (hook microtubule tethering protein 2)
- ST8SIA3 (ST8 alpha-N-acetyl-neuraminide alpha-2,8-sialyltransferase 3)
- GMNN (geminin DNA replication inhibitor)
- TNFRSF11B (TNF receptor superfamily member 11b)
- APOOL (apolipoprotein O like)
- AGPAT5 (1-acylglycerol-3-phosphate O-acyltransferase 5)
- OPRPN (opiorphin prepropeptide)
- LOXL1 (lysyl oxidase like 1)
- GMFB (glia maturation factor beta)
- CEP68 (centrosomal protein 68)
- PUF60 (poly(U) binding splicing factor 60)
- CNPPD1 (cyclin Pas1/PHO80 domain containing 1)
- LILRB3 (leukocyte immunoglobulin like receptor B3)
- CPN2 (carboxypeptidase N subunit 2)
- NAV2 (neuron navigator 2)
- IKZF4 (IKAROS family zinc finger 4)
- HNRNPA3 (heterogeneous nuclear ribonucleoprotein A3)
- MIA2 (MIA SH3 domain ER export factor 2)
- MIR9-1HG (MIR9-1 host gene)
- CARD8 (caspase recruitment domain family member 8)
- ZXDC (ZXD family zinc finger C)
- PPFIBP2 (PPFIB scaffold protein 2)
- KLHL20 (kelch like family member 20)

Down-regulated or lower (81):
ADAM23, ADGRB3, AGL, ALX3, AMACR, ANKRA2, ANXA5, AP1S1, APEH, AQP1, ARHGAP25, ASMT, ATG12, ATP2B2, ATP2C1, ATP6V1D, ATXN7L1, AURKA, BCAT1, BCKDK, BCL10, BHLHE40, BMP1, BRCA2, BTBD7,
CA4, CACNA1I, CASKIN2, CASP10, CD163, CEBPE, CEP135, CHIC2, CLN3, COL8A1, CYSLTR2, DAXX, DDX27, DDX60, DHRS2, DICER1, DNAJC9, EHD1, EIF2B3, EPHA3, ERAP1, FADS3, FAM149A, FAM149B1, FBXO11,
FGA, FIRRM, GABRA4, GALNT2, GRIA3, HEMK1, HLA-DMA, INHBE, ITFG2, LRP10, NPC1, PARP2, PGM1, PGRMC1, PLXNA1, RBM15B, RETREG2, RHOV, SH3BP5, SNCA, UTP25, ZNF783, ZNF79, ZNF821, ZNF862,
ZNHIT2, ZNHIT6, ZSCAN12, ZSCAN16, ZYX, ZZEF1

Set: CPC014 A549 24H-hy-11004-10.0
